Gene list: Mir-99 L-Gmps Mll-F9 Recipients GSE101957 1
Species: Mus musculus
Database: Enrichr library RNAseq Automatic GEO Signatures Mouse
Study: GSE101957
Set type: genes differentially expressed between conditions of a GEO RNA-seq study

Up-regulated or higher (250):
1700030C10Rik, Abcb1b, Adamts3, Afap1, Aff3, AI429214, Ajm1, Ak3, Akr1e1, Akt3, Alcam, Ap1s2, Arhgap17, Arhgef37, Arsb, Asb13, Atp8b2, B430305J03Rik, Bmyc, C1galt1c1, Camp, Capn11, Cbr4, Ccng2, Cd177,
Cdkn2c, Chit1, Cib2, Cibar1, Ckap2l, Ckap4, Cldnd1, Clec2d, Clec2f, Cnmd, Cnn3, Col19a1, Copz2, Cpne3, Csrp2, Cst7, Ctsh, Cux2, Cxcr4, Cxxc5, Cyb561, Dgat2, Dmkn, Dmrtb1, Dock9,
Dpp4, Dr1, Dusp10, Dusp6, Eef1a1, Elane, Epha7, Esco2, Eya1, F13a1, Fabp5, Fam135a, Fcnb, Fdps, Fras1, Gal3st1, Gamt, Gbp3, Gm10241, Gm10335, Gm13007, Gm13009, Gm14295, Gm17771, Gm28503,
Gm4332, Gm4617, Gm5940, Gm5960, Gm6344, Gm7367, Gm8935, Gm9385, Gm9794, Gm9800, Gm9845, Gphn, Gpr171, Gpr65, Gtsf1l, H1f4, H1f5, H2-Q6, H2-Q7, H2ac1, H2ac10, H2ac14-ps, H2ac4, H2ac8, H3c10,
H3c11, H3c14, H4c4, Hexb, HIST1H2AP, Hmgn3, Homer1, Hook1, Hsd11b1, Hspa13, Hspa8, Ids, Ier5l, Ifi209, Ift57, Ift70a1, Ighm, Ighv1-80, Igsf6, Ikzf3, Irf8, Irs2, Itga1, Itgb2l, Kbtbd8,
Kdelr2, Kif11, Klhl8, Klk1b27, L3mbtl3, Lcn2, Ldlrad3, Lhfpl3, Lipg, Lmo1, Lrg1, Ltb4r1, Ltb4r2, Ltf, Ly6a2, Ly6e, Lyz2, Map3k9, Map7d3, Matn2, Megf9, Met, Mettl8, Mmp28, Mpo,
Msantd3, mt-Nd2, mt-Nd4, mt-Nd4l, mt-Nd5, mt-Nd6, Mtus1, Mxd3, Nampt, Ngp, Nicol1, Npy, Nrg1, Nt5c3b, Nup35, Nxpe1-ps, Olfm1, Or10ak9, Oxct1, P4ha1, Pcdhgb2, Pcyox1l, Pgcka1, Plac8, Plbd1,
Poc1b, Praf2, Pros1, Prss57, Prtn3, Psma8, Rasa4, Rb1, Rbpj-ps3, Rem1, Rexo2, Rgcc, Rgs5, Rassf4, Rpl10-ps3, Rpl23a, Rpl23a-ps3, Rpl7, Rpl7a, Rps12-ps10, Rps12l1, Rps18-ps3, Rps26, Rps28, Rpsa-ps1,
Rtkn2, S100a8, S100a9, S1pr3, Satb1, Sec14l1, Sec24d, Septin5, Serpinf1, Sgo2a, Sgsm1, Siglecg, Slc6a12, Sntb1, Sowahc, St8sia4, Stc2, Stxbp6, Tcf19, Tcf4, Tifa, Tjp2, Tmem176a, Tmem176b, Tmem178,
Tmem64, Tnfsfm13, Trim3, Tsen34, Ttc32, Tuba1a, Tut4, Uba5, Uba52, Upk3bl, Wfdc21, Xlr3a, Xlr4a, Xlr4b, Xlr4c, Xlr4e-ps, Zbtb20, Zfp268, Zfp605, Zfp874a, Zfp951, Zfp982, Zfp987, Zfyve16, Zik1

Down-regulated or lower (250):
Dync2h1, Rasgrp4, RP24-351P7.1, Nol4, Hpn, Apol8, Lmna, Tmem119, BC051142, Ecm1, Unc93a, Zfp783, Klhl40, Lmo7, Fzd3, Uggt2, Gm42642, Fcrl2, B4galnt3, Slc25a43, Gm7972, Gpc4, Dmc1, Pcdhga2, Gm18905,
Vill, Hacl1, Acap1, Parp3, Cgnl1, Reep6, Amhr2, Myof, Slc47a2, Scn2b, Eps8l1, Cpeb1, Abcc9, Edaradd, Rhpn1, Piwil2, Mrgpre, Rcan2, Gm13081, Rhox10, Oas1c, Stox1, Ccdc121rt3, Alox5, Nxf7,
Por, Nudt17, Slfn10, Sparcl1, Sparc, Ifi213, Ptprf, Slc9a4, Npy5r, Ak8, Armcx2, Boc, Tnfrsf25, Cirbp, Ddx4, Adm, Kdf1, Enox1, Macroh2a2, Myh15, Rims2, Rag2, Oas2, Mcmdc2, Plxna3,
Col4a5, Nxf2, Gm45208, Tle6, Igflr1, Klrb1c, Nab2, Me1, Ivl, Bdh1, Ednra, Ect2l, Pde9a, 1700048O20Rik, Msrb3, Mobp, Cd244a, Tex13b, Sinhcaf, Plxna1, Fam243, Slc13a5, Tspan9, Plekhg6, Pcdhga3,
Tcf7l2, Gcnt4, Scml4, Zxdb, Itih5, Usp7, Luzp1, Sytl1, Tmem229a, Samd14, Ina, Agpat3, Nme9, Hnf4a, Vldlr, Gm12978, Tdrkh, Kcnt1, Limch1, Stag3, Myh3, Itgax, Pheta2, Col5a2, Muc13,
Pcdhga12, Strc, Pmaip1, Nell1, B3gnt4, Gm20605, Plxnb3, Krtcap3, Fbn1, Lrrc66, Ptprcap, Ppp1r36, Vipr1, Tmem82, Acsbg1, P2rx3, Dab1, Cysltr1, Gm38317, Cd33, Rab37, 2810408A11Rik, Tnnt1, Shcbp1l, Snhg11,
Ceacam16, Slfn9, Pcdhb12, Nrgn, Ptch1, Angptl3, Tubb6, Grap, Galnt18, Foxs1, Krt80, Fosl1, Junb, Gm12669, Ak1, Cfap44, Arhgap25, Kif5c, Smim40-ps, C4b, Ccdc177, Gprasp2, Sox5, Amigo2, Paqr5,
Hoxa3, Mlc1, Myom1, Trim9, Gm19345, Zfp820, Thsd4, Scn11a, Wfdc17, Bcl2a1d, Wt1, Wnt5b, Meltf, Itga9, Tmcc2, Ppcdc, Acss2, Prrt3, Cd300ld, Entpd2, Nebl, Aqp1, Gm16867, Vcam1, B020017C02Rik,
Scd1, Trim66, Gpr179, Krt7, Mst1r, Tspoap1, Sgk1, Ehhadh, Lpar1, Fcrlb, Aqp9, Nrn1, Chst15, Henmt1, Cd200r1, Rbp4, Hoxa9, Sack1f, Vcan, Acy3, Kcnq2, Pyroxd2, Plekhb1, Cela1, Cacna1b,
Ca1, Bcar3, Sarm1, Bahcc1, Unc79, Adam8, Epha8, Tns1, Abcc2, Acot4, Slc6a9, Tinagl1, Pnck, Hif3a, Hsbp1l1, Pcdh7, As3mt, Kcnh2, Cpt1a, D630003M21Rik, Sp140l2, Sgsh, Evpl, Nmral1, Jag2
